Metabolome Pcb 126 Glyphosate GSE109565 2
Homo sapiens, Enrichr library RNAseq Automatic GEO Signatures Human

Study: GSE109565
Set type: genes differentially expressed between conditions of a GEO RNA-seq study

Up-regulated or higher (250):
A1BG, ABCA8, ABCC9, AC008810.1, AC026348.1, ACP7, ADAMTS5, ADGRD2, ADGRF1, ADRB1, AFG3L1P, AGK, AL023806.1, AL135745.1, ALG11, AMY2B, ANKRD20A7P, ANKRD20A9P, ARID3A, ASB3, ASTN2, ATF1, ATP10B, B3GALNT1, BBS9,
BCO2, BLOC1S6, C15orf40, C15orf62, C4orf36, CA5BP1, CACNA1A, CACNB4, CAPN3, CAPS2, CARMIL3, CCDC142, CCDC191, CCDC30, CCDC40, CCDC83, CCNB2, CD163, CD200R1L, CDH12P2, CEACAMP10, CFAP54, CFAP69, CFAP92, CGAS,
CH17-296N19.1, CH17-64J14.4, CHN2, CHORDC1, CHST6, CLDN15, COL16A1, CSF2RA, CYSLTR1, DBR1, DCC, DCTN6, DEF8, DENND2A, DNAAF1, DPY19L3, ECHDC2, ECT2L, EFCAB3, ELOA2, EMBP1, ETFBKMT, FADS6, FAM153A, FAM185BP,
FAM186B, FAM228B, FAM241A, FAR2P4, FCGR2A, FFAR2, FSIP2, GALR1, GARNL3, GDNF, GEN1, GJD3, GORAB, GPATCH2, GPR135, GPR22, GPR34, GRAMD4P3, GRIA4, GSTZ1, GUCY1A2, HACE1, HERC3, HIVEP3, HPF1,
HSD11B1, HSD17B13, HTN1, IBA57, ICAM4, IFNE, IL16, IL21R, IL7R, INTU, IQCF3, KCNJ5, KCNJ6, KCNT2, KIAA0586, KLC4, KLHL13, KRABD2, KRT15, LDHAL6CP, LGSN, LILRA6, LILRB4, LLPH, LMNTD1,
LOXL2, LY6G5B, MAB21L3, MAGI2, MAN1C1, MAP3K7CL, MBLAC1, MCF2L2, MCOLN3, MEF2B, MIPOL1, MORC4, MRM3, MTERF1, MTHFD2, MTSS1, MYH3, MYO3B, NBDY, NEK2, NLRC3, NOPCHAP1, NSUN5P2, NT5C3A, OASL,
OIP5, OLA1P3, OPN1SW, OXTR, PABPC1L, PCDHGA8, PDXDC2P, PKN2, PLXDC1, PMS2P1, POFUT3, PPFIA4, PRDM15, PRPF39, PRSS2, PSG10P, PSG11, PSG4, PSG5, PSG6, PTGIR, PTPDC1, PTPRB, RAB3B, RALGAPA1P1,
RASEF, REX1BD, REXO1L1P, RNASEL, RNF170, RP1-76C18.1, RP11-113I24.1, RP11-152F13.13, RP11-192H23.4, RP11-195B21.3, RP11-241F15.3, RP11-288C17.1, RP11-291L22.9, RP11-434D12.1, RP11-437B10.1, RP11-47I22.4, RP11-551L14.4, RP11-80H5.5, RPL23AP87, RUMY3, SBSPON, SELENOW, SEMA3D, SFR1, SGK3,
SKINT1L, SLC14A2, SLC15A1, SLC28A2, SLC30A8, SLC60A2, SLC9C1, SLCO4C1, SLITRK5, SMG1P2, SPC25, SPDYE6, SPIN4, SPP2, SSUH2, ST6GALNAC5, STK36, SULT1C2, SYT5, TAF9B, TBC1D8B, TEX9, TFR2, TM2D3, TMEM213,
TMEM266, TMEM45A, TRHDE, TRIM62, TSPAN31, UACA, UCN, UGGT2, UNC5CL, UPK3BL1, USHBP1, VAMP2, VWA7, WFDC11, WFDC3, XAF1, XKR9, XXBAC-BPG246D15.9, YIPF4, Z97634.3, ZBTB45P2, ZNF138, ZNF345, ZNF496, ZNF788P

Down-regulated or lower (250):
AARS1, ABCD2, ABCE1, ABHD14A, AC096949.1, ACTL8, AF111168.1, AFG2A, AGTPBP1, AGTRAP, AHCYL1, AHCYL2, AIMP2, AKR1C2, AL031664.1, AL109923.1, ALDH3A1, ALKBH5, ANAPC7, APC2, APOBEC3G, ARHGAP1, ARHGAP35, ARL2BP, ARMC7,
ARPC2, ASB6, ATG4A, ATG7, AXIN1, BCL11B, BLTP2, BORCS7-ASMT, BTBD7P1, C19orf47, CACNA2D3, CALN1, CBX1, CCDC102B, CCDC78, CCNYL1, CDK11B, CDK2AP1, CENPBD1P, CHCHD4, CHMP3, CHRNA5, CNPY4, CRELD1, CS,
CTC-429P9.4, CTD-2574D22.6, CXCR5, CYGB, CYP1A1, CYP1B1, DAP, DCAF17, DDRGK1, DGCR5, DGUOK, ECSIT, EFNA3, EGF, EHMT2, EPAS1, EPDR1, ERGIC1, EZHIP, FAM156B, FASTK, FBXO45, FBXW4, FGFRL1, FIG4,
FOXK2, FTOP1, FZD8, G6PC3, G6PD, GAS1, GATAD2A, GET3, GIT1, GMIP, GMPR, GP1BB, GPKOW, GPRIN1, GPX3, GSS, GTF2H1, GTF3C2, HEY2, HIPK2, HOMEZ, ICMT, IGFLR1, IL17RA, IMP4,
IRX3, JADE3, JAK1, KCNJ16, KCNK5, KCTD5, KIF1C, KIFAP3, KLHDC7A, KRT10-AS1, LRFN5, LRP8, LRRC75B, LZTR1, MAD1L1, MAP3K8, MARK4, MBD3, MCCC1, MCM3AP, MDC1, MDGA2, MED1, MED27, MED29,
MFSD2A, MLKL, MLLT1, MMP19, MOCS1, MSL3B, MTA2, MYB, NFE2L2, NFIL3, NHERF1, NKAPD1, NOC4L, NOMO2, NRBF2, NSDHL, NUDT16, OGDH, OSBPL6, P2RX6, P3H4, PAN2, PCED1A, PEMT, PGD,
PHGDH, POC5, POLA2, POPDC3, PRICKLE3, PRKAG1, PRMT5, PYM1, QRICH2, RAB28, RAD17, RALGAPB, RASSF5, RBM22, RELL2, RFX5, RITA1, RNF166, RP11-343C2.11, RP11-438J1.1, RP11-468E2.2, RP11-61N20.3, RP11-62J1.3, RP11-651P23.4, RP11-677M14.5,
RP11-849F2.7, RPL32P29, RPP21, RPS10-NUDT3, RPUSD2, RTN2, RUMY4, RUVBL1, SAMHD1, SEC13, SENP3-EIF4A1, SERPINA5, SF1, SF3A3, SLC1A1, SLC25A51, SLC29A3, SLC38A12, SLC47A2, SLC6A12, SLC6A6, SLC6A9, SMAD9, SMG8, SMIM11,
SOX12, SPANXB1, STK24, STK32C, STK38, SYNC, SYNRG, TAF3, TAF8, TAOK2, TBX15, THEM6, TIMM8A, TMEM107, TMEM201, TMEM222, TMEM97, TMUB1, TMX2, TPD52L2, TRIM16L, TRIM9, TSC22D3, TSPAN2, TSSK5P,
TTC5, TTLL12, TUBG1, UBE2J2, UBTD1, USP2, WARS1, WDR20, WDSUB1, WFS1, YARS1, ZBTB16, ZBTB45P1, ZC3H3, ZDHHC9, ZFP69, ZFYVE1, ZMYND11, ZNF182, ZNF202, ZNF300, ZNF346, ZNF488, ZNF730, ZNF836
